Gentamicin-656.6 uM in DMSO-Rat-Primary rat hepatocytes-0.67d
Rattus norvegicus, Enrichr library DrugMatrix

Set type: genes differentially expressed in rat or human cells and tissues after a compound
Resource: https://ntp.niehs.nih.gov/drugmatrix/

Up-regulated or higher (309):
Map2k5, Shfl, Ccn2, Fam32a, Atp5f1c, Uqcrc2, Slc38a4, Sec11c, Ppp2cb, Mgat3, Banf1, Mal2, Dnajc24, Abhd17c, C9, Abtb2, Sae1, Acaa1b, C1h11orf58, Rab4a, Vps29, Nr1h4, Ilk, Adi1, Cxcl10,
Rbbp7, Atp5f1d, Plat, Tln2, Appbp2, Atp5mf, Clu, Lurap1l, C1h11orf98, Maob, Rnpep, Barhl1, Canx, Itpa, Nme3, Itm2c, Gnai1, Psmd6, Tgm2, Nipsnap3a, Sgta, Rnps1, Snrpb, Hspe1, Apcs,
Acaa2, Adipor2, Olr1, Mgst1, Atg12, Sub1, Muc17, Hmga2, Cyb5a, Mgat4b, Net1, Xylb, Kgd4, Trappc1, Mrps33, Sarnp, Icam1, Fbxw5, Asgr1, Dstn, Psme1, Fam120a, Serpina3n, Hadhb, Psmd2,
Lamtor2, Ctsd, Stk10, Clns1a, Rbpms2, Fmo5, Rhoc, Pitpnb, Proc, Ugt2b15, Cpb2, Pon1, Cyp2c22, Acadvl, Cdkn1a, Supt16h, Nedd4, Tmed10, Usp14, Enpp3, Utp3, Ppp1cc, Cox5a, Inhbe, Pgap6,
Ssna1, Fkbp1a, Slc7a12, C4bpa, Pah, Rrp7a, Os9, Bsg, Gsta2, Rps3a, Ccl2, Mfn1, Tceal9, Gpha2, Rpl6, Sdc2, Mmp2, Cnn2, Ndufb11, Acp2, Ppm1a, Serpina10, Fam98a, Dynll1, Suclg1,
Sumo3, Acta2, Hnrnpa1, Spp2, Tjp2, Dlc1, Sptbn1, Esd, UGT1A6, Nherf1, Ifrd1, Tsc22d1, Prpsap2, Apoe, Pecr, Mrpl27, Hal, Gabarap, Ctsc, Abcf1, Rmi1, Usp18, Eif2s2, Cxcl1, Selenop,
Bri3, Cdo1, Abcc2, Larp7, Rheb, Slc25a10, Foxa3, RGD1564906, Rack1, LOC120101643, Klf6, Sar1b, Lsm12, Ak3, Copz1, Sigmar1, Prdx4, Rab38, Adora3, Pnp, C3, Man2c1, Phlda3, Pigr, Serpina3m,
Enc1, Prdx2, Rpl32, Decr1, Eef1g, Cdh17, Serpinb9, S100b, Snw1, Apoa2, Plpp2, Sec11a, Cth, Trir, Ebpl, Cfi, Iah1, Ltap1, P4hb, Hnrnpk, Nme1, Prdx1, Ehd1, Jagn1, Nfe2l2,
Coa5, Gypc, Slc25a3, Pgk1, Rps11, Eif5, Exosc7, Tagln, Mrfap1, Tpt1, Tfrc, Hp, Plk2, Akr1d1, Nlgn2, Gstm1, Ubqln1, Mtarc2, Fez2, Dhrs3, Galnt2, Sorbs2, Prkd3, Plcg1, Tst,
Wdr83os, Grpel1, Tmem14c, Rbp1, Mgmt, Stap2, Sult1a1, Tpm4, Cp, Tubb4b, Hspa8, Mpc1, Tent2, Ldhal1, Pmpca, Srsf11, Stard10, Tmem98, Dcakd, Ldhd, Txn1, Lcat, Akr1c14, Mrpl28, Calm3,
Eci3, Selenbp1, Vtn, Ppp2r1b, Cd302, Alad, Comt, Dnajb6, Fgb, Apoa1, Pabir1, Tcp1, Kcna2, Serpina3c, Popdc2, Psmb10, Selenof, Khk, C4bpb, Cand1, Faap24, Ube2r2, Nedd8, Txndc12, Rab11b,
Aldh3a2, Crot, Thada, Uqcrh, Dusp2, Nipsnap1, Hsd17b6, Smpd1, Nptxr, Gda, Hrg, HSD3B, Cideb, Cxcl9, Mterf4, Tmed9, Cnp, Tuba1b, Btbd2, Hsbp1, Ammecr1l, Reep6, Cops9, Pkp2, Itih3,
Hacd2, Lage3, Ankrd46, Cebpd, Xpo7, Baat, Cmc1, Chst10, Tm4sf4

Down-regulated or lower (291):
A2m, Abcb11, Abcb6, Acta1, Acy1, Adm, Afg3l2, Agt, Akr1a1, Akr1b15, Akr7a3, Alb, Anp32a, Anxa5, Aox1, Aph1a, Apoc1, Araf, Arl6ip5, Atp1b1, Atp2b1, Atp5mc3, Atp5po, Atp6ap2, Atp6v0b,
Atp6v1c1, Atp6v1f, Azgp1, Bcap31, Bckdhb, Bnip3l, C13h1orf115, C17h6orf62-ps1, C1qbp, C1s, Ca3, Capn15, Ccdc43, Ccdc47, Ccng1, Cd63, Cd74, Cdc50a, Cdh1, Cdipt, Cdv3l1, Cidea, Cnih4, Cnot10, Copa,
Cops6, Coq8b, Cox7b, Cr1l, Creg1, Creld2, Csgalnact2, Cstb, Cycs, Cyp1a2, Cyp26b1, Cyp2e1, Cyp51, Daam1, Dclre1a, Ddx50, Depp1, Dio3, Dnajc3, Dnase2b, Dnpep, Dohh, Dot1l, Dsp, Echdc1,
Egln1, Eif4e2, Eif4ebp1, Emc10, Emc3, Ergic1, Ero1a, Fads3, Fam111a, Fam162a, Fam216a, Fbxo7, Fkbp11, Flna, Fth1, Fxyd2, Gadd45a, Gars1, Gbe1, Gc, Gclc, Gclm, Glul, Gpat4, Gpnmb,
Gpx3, Gsr, Gstp1, Gstt3, Gtf2h5, Guk1, Hao2, Havcr1, Hdhd5, Hectd1, Helz2, Hmgn1, Hmox1, Hnrnpm, Hspa5, Hspb8, Ibsp, Idh3g, Irak1, Isg20l1, Isyna1, Kank1, Kdelr1, Lcn2, Lgals3,
Lhfpl6, Litaf, Lman1, Lsm5, Map3k12, Mapk6, Mat2b, Mfge8, Micos10, Mif, Mrpl41, Mrpl9, Mrps15, Mrps16, Mrps18b, Mrps25, Mrto4, Msmo1, Msrb1, Mtdh, Mtus1, Myadm, Myh9, Naxd, Ndufb10,
Ndufb5, Ndufs7, Ninj1, Nme2, Nob1, Nop53, Npc2, Npm1, Nr0b2, Nubp1, Nupr1, Oser1, Ostf1, P4ha2, Pacc1, Paics, Palm2akap2, Pcbp1, Pck1, Pdia3, Pdk1, Pdlim1, Pdlim5, Pfdn1, Pgam1,
Pgls, Pgrmc1, Plbd2, Plin3, Plrg1, Pmvk, Ppfibp1, Ppp4r1, Prr13, Psat1, Psma4, Psma5, Psmb3, Psmc2, Psmd12, Psmd3, Psmd4, Psmd5, Psme2, Psme4, Ptgr1, Pts, Pttg1ip, Rab11fip5, Rab5if,
Rbis, Rbm3, Reln, Rexo2, RGD1561181, Rhoa, Rnase4, Rnaset2, Rnf10, Rnf128, Rnf130, Rnh1, Rpl10, Rpl12, Rpl23, Rpl29, Rpl39, Rpp14, Rps10, Rps15, Rps17, Rps20, Rps5, Rps6, Rps8,
S100a16, Samm50, Sc5d, Scamp4, Scp2, Sdcbp, Sdf2l1, Sdhb, Selenow, Sephs1, Sert1, Shmt2, Slc16a3, Slc17a5, Slc2a1, Slc40a1, Slc48a1, Smad5, Smim14, Smox, Snx3, Sod1, Sod2, Spcs3, Sqor,
Srd5a1, Srrm2, Srxn1, Stbd1, Swi5, Tacr1, Tagln2, Taldo1, Tbca, Tbce, Tes, Timm8a1, Tln1, Tmed2, Tmem147, Tmod3, Tnfaip1, Trappc13, Trim28, Trpm7, Tsc22d2, Ttn, Ube2g2, Ube2j2, Ugdh,
Ugp2, Vdac2, Vdac3, Vegfa, Vmp1, Vps9d1, Vrk3, Wbp1l, Wbp2, Wdr1, Wfdc2, Wsb2, Ypel3, Zfc3h1, Zfp36l2, Zwint
